CPC008 A549 6H-vu0420364-1-10.0
Homo sapiens, Enrichr library LINCS L1000 Chem Pert

Set type: genes differentially expressed after treatment with a drug or compound
Resource: https://clue.io/

Up-regulated or higher (125):
- DCAF11 (DDB1 and CUL4 associated factor 11)
- RASGRF1 (Ras protein specific guanine nucleotide releasing factor 1)
- CUL3 (cullin 3)
- LONP2 (lon peptidase 2, peroxisomal)
- DLGAP2 (DLG associated protein 2)
- CNOT8 (CCR4-NOT transcription complex subunit 8)
- ANKRD26 (ankyrin repeat domain 26)
- ATXN2L (ataxin 2 like)
- ATP6V1F (ATPase H+ transporting V1 subunit F)
- CNOT3 (CCR4-NOT transcription complex subunit 3)
- ARHGAP33 (Rho GTPase activating protein 33)
- HLF (HLF transcription factor, PAR bZIP family member)
- HSPG2 (heparan sulfate proteoglycan 2)
- FBXL12 (F-box and leucine rich repeat protein 12)
- TMEM156 (transmembrane protein 156)
- FERMT2 (FERM domain containing kindlin 2)
- KRT31 (keratin 31)
- IER3IP1 (immediate early response 3 interacting protein 1)
- PRCP (prolylcarboxypeptidase)
- ERG (ETS transcription factor ERG)
- FRZB (frizzled related protein)
- IQGAP1 (IQ motif containing GTPase activating protein 1)
- UBAP2L (ubiquitin associated protein 2 like)
- RNF34 (ring finger protein 34)
- CD24 (CD24 molecule)
- PPP2R5D (protein phosphatase 2 regulatory subunit B'delta)
- DLEC1 (DLEC1 cilia and flagella associated protein)
- COPZ1 (coat protein complex I subunit zeta 1)
- KDM4C (lysine demethylase 4C)
- IFT81 (intraflagellar transport 81)
- MTMR7 (myotubularin related protein 7)
- BCKDHB (branched chain keto acid dehydrogenase E1 subunit beta)
- PROM1 (prominin 1)
- LHFPL6 (LHFPL tetraspan subfamily member 6)
- LHCGR (luteinizing hormone/choriogonadotropin receptor)
- IL16 (interleukin 16)
- AFF1 (ALF transcription elongation factor 1)
- ODR4 (odr-4 GPCR localization factor homolog)
- DKK3 (dickkopf Wnt signaling pathway inhibitor 3)
- HUS1 (HUS1 checkpoint clamp component)
- RALA (RAS like proto-oncogene A)
- KCNJ16 (potassium inwardly rectifying channel subfamily J member 16)
- RREB1 (ras responsive element binding protein 1)
- LAMA2 (laminin subunit alpha 2)
- SYNRG (synergin gamma)
- ITPR1 (inositol 1,4,5-trisphosphate receptor type 1)
- ATOSB (atos homolog B)
- NEU2 (neuraminidase 2)
- ATP2B1 (ATPase plasma membrane Ca2+ transporting 1)
- CCDC91 (coiled-coil domain containing 91)
- ITGB4 (integrin subunit beta 4)
- SNRPD3 (small nuclear ribonucleoprotein D3 polypeptide)
- HUNK (hormonally up-regulated Neu-associated kinase)
- TCF12 (transcription factor 12)
- CCND2 (cyclin D2)
- DKFZP434A062 (uncharacterized LOC26102)
- C11orf71 (chromosome 11 open reading frame 71)
- KRT19P2 (keratin 19 pseudogene 2)
- NTRK3 (neurotrophic receptor tyrosine kinase 3)
- NRXN2 (neurexin 2)
- LAMB4 (laminin subunit beta 4)
- ITCH (itchy E3 ubiquitin protein ligase)
- TMEM161A (transmembrane protein 161A)
- LOX (lysyl oxidase)
- ZNF821 (zinc finger protein 821)
- CEP104 (centrosomal protein 104)
- KRIT1 (KRIT1 ankyrin repeat containing)
- C2orf68 (chromosome 2 open reading frame 68)
- KCND3 (potassium voltage-gated channel subfamily D member 3)
- ATP2B3 (ATPase plasma membrane Ca2+ transporting 3)
- INVS (inversin)
- LPCAT4 (lysophosphatidylcholine acyltransferase 4)
- IL22RA1 (interleukin 22 receptor subunit alpha 1)
- HEATR1 (HEAT repeat containing 1)
- ETF1 (eukaryotic translation termination factor 1)
- CCHCR1 (coiled-coil alpha-helical rod protein 1)
- GFAP (glial fibrillary acidic protein)
- EBF2 (EBF transcription factor 2)
- LOXL2 (lysyl oxidase like 2)
- CDIP1 (cell death inducing p53 target 1)
- IFI44L (interferon induced protein 44 like)
- FOXN1 (forkhead box N1)
- EI24 (EI24 autophagy associated transmembrane protein)
- PRNP (prion protein (Kanno blood group))
- B9D2 (B9 domain containing 2)
- NOX1 (NADPH oxidase 1)
- ZNF83 (zinc finger protein 83)
- RAD50 (RAD50 double strand break repair protein)
- ITGA2B (integrin subunit alpha 2b)
- PREPL (prolyl endopeptidase like)
- PGRMC1 (progesterone receptor membrane component 1)
- AGRN (agrin)
- SHTN1 (shootin 1)
- ACOX1 (acyl-CoA oxidase 1)
- TMPRSS3 (transmembrane serine protease 3)
- ZBTB24 (zinc finger and BTB domain containing 24)
- RENBP (renin binding protein)
- ITGB5 (integrin subunit beta 5)
- TM4SF1 (transmembrane 4 L six family member 1)
- CDH6 (cadherin 6)
- TCF3 (transcription factor 3)
- MTMR8 (myotubularin related protein 8)
- UBE2C (ubiquitin conjugating enzyme E2 C)
- DDB2 (damage specific DNA binding protein 2)
- IDUA (alpha-L-iduronidase)
- JUN (Jun proto-oncogene, AP-1 transcription factor subunit)
- NALF2 (NALCN channel auxiliary factor 2)
- LDOC1 (LDOC1 regulator of NFKB signaling)
- OGFRL1 (opioid growth factor receptor like 1)
- BNIP3 (BCL2 interacting protein 3)
- ZNF862 (zinc finger protein 862)
- ITSN1 (intersectin 1)
- HMBS (hydroxymethylbilane synthase)
- IDS (iduronate 2-sulfatase)
- TMT1A (thiol methyltransferase 1A)
- OPRM1 (opioid receptor mu 1)
- NR4A3 (nuclear receptor subfamily 4 group A member 3)
- IL12A (interleukin 12A)
- AP1M2 (adaptor related protein complex 1 subunit mu 2)
- MIIP (migration and invasion inhibitory protein)
- SLC26A1 (solute carrier family 26 member 1)
- ADSL (adenylosuccinate lyase)
- HLTF (helicase like transcription factor)
- ADAM20 (ADAM metallopeptidase domain 20)
- LILRB3 (leukocyte immunoglobulin like receptor B3)

Down-regulated or lower (103):
- ABLIM1 (actin binding LIM protein 1)
- ACTL8 (actin like 8)
- AGPAT3 (1-acylglycerol-3-phosphate O-acyltransferase 3)
- AGPAT4 (1-acylglycerol-3-phosphate O-acyltransferase 4)
- AMBP (alpha-1-microglobulin/bikunin precursor)
- AMZ2 (archaelysin family metallopeptidase 2)
- ANKRD10 (ankyrin repeat domain 10)
- APOBEC3G (apolipoprotein B mRNA editing enzyme catalytic subunit 3G)
- APP (amyloid beta precursor protein)
- APPBP2 (amyloid beta precursor protein binding protein 2)
- ARF1 (ARF GTPase 1)
- ARHGAP25 (Rho GTPase activating protein 25)
- ARHGAP33 (Rho GTPase activating protein 33)
- ARTN (artemin)
- AURKB (aurora kinase B)
- B3GALT1 (beta-1,3-galactosyltransferase 1)
- BAMBI (BMP and activin membrane bound inhibitor)
- BCR (BCR activator of RhoGEF and GTPase)
- BRD4 (bromodomain containing 4)
- BRF1 (BRF1 general transcription factor IIIB subunit)
- CALM1 (calmodulin 1)
- CASP3 (caspase 3)
- CCDC28B (coiled-coil domain containing 28B)
- CCDC33 (coiled-coil domain containing 33)
- CCDC40 (coiled-coil domain 40 molecular ruler complex subunit)
- CCL13 (C-C motif chemokine ligand 13)
- CCL23 (C-C motif chemokine ligand 23)
- CENPM (centromere protein M)
- CEP83 (centrosomal protein 83)
- CHIC2 (cysteine rich hydrophobic domain 2)
- CHRNG (cholinergic receptor nicotinic gamma subunit)
- CHST10 (carbohydrate sulfotransferase 10)
- CISD1 (CDGSH iron sulfur domain 1)
- CRHR1 (corticotropin releasing hormone receptor 1)
- CRHR2 (corticotropin releasing hormone receptor 2)
- CROCC (ciliary rootlet coiled-coil, rootletin)
- CX3CR1 (C-X3-C motif chemokine receptor 1)
- CXCR3 (C-X-C motif chemokine receptor 3)
- DCP1A (decapping mRNA 1A)
- DCPS (decapping enzyme, scavenger)
- DDR1 (discoidin domain receptor tyrosine kinase 1)
- DDX3X (DEAD-box helicase 3 X-linked)
- DEPDC5 (DEP domain containing 5, GATOR1 subcomplex subunit)
- DFFA (DNA fragmentation factor subunit alpha)
- DKK3 (dickkopf Wnt signaling pathway inhibitor 3)
- DMAC2L (distal membrane arm assembly component 2 like)
- DNAH9 (dynein axonemal heavy chain 9)
- DNM1 (dynamin 1)
- DOCK6 (dedicator of cytokinesis 6)
- DSP (desmoplakin)
- EGFR (epidermal growth factor receptor)
- ELK4 (ETS transcription factor ELK4)
- EXOG (exo/endonuclease G)
- FAM13A (family with sequence similarity 13 member A)
- FANCI (FA complementation group I)
- FHL1 (four and a half LIM domains 1)
- FLOT1 (flotillin 1)
- FOXO4 (forkhead box O4)
- FPR3 (formyl peptide receptor 3)
- GABRA4 (gamma-aminobutyric acid type A receptor subunit alpha4)
- GADD45A (growth arrest and DNA damage inducible alpha)
- GATA3 (GATA binding protein 3)
- GFPT1 (glutamine--fructose-6-phosphate transaminase 1)
- GIPR (gastric inhibitory polypeptide receptor)
- GNA11 (G protein subunit alpha 11)
- GOLGA2 (golgin A2)
- GPC4 (glypican 4)
- GPX3 (glutathione peroxidase 3)
- GRIN1 (glutamate ionotropic receptor NMDA type subunit 1)
- GUCY1B2 (guanylate cyclase 1 soluble subunit beta 2 (pseudogene))
- H3C8 (H3 clustered histone 8)
- HBB (hemoglobin subunit beta)
- HFE (homeostatic iron regulator)
- HNRNPH3 (heterogeneous nuclear ribonucleoprotein H3)
- HTATSF1 (HIV-1 Tat specific factor 1)
- IL4R (interleukin 4 receptor)
- JADE2 (jade family PHD finger 2)
- JMJD6 (jumonji domain containing 6, arginine demethylase and lysine hydroxylase)
- KAT7 (lysine acetyltransferase 7)
- KDELR2 (KDEL endoplasmic reticulum protein retention receptor 2)
- LYRM1 (LYR motif containing 1)
- MAMLD1 (mastermind like domain containing 1)
- NIT1 (nitrilase 1)
- NR1I2 (nuclear receptor subfamily 1 group I member 2)
- NUP62 (nucleoporin 62)
- NUSAP1 (nucleolar and spindle associated protein 1)
- OXSM (3-oxoacyl-ACP synthase, mitochondrial)
- PGM1 (phosphoglucomutase 1)
- PIK3R4 (phosphoinositide-3-kinase regulatory subunit 4)
- PLEKHH3 (pleckstrin homology, MyTH4 and FERM domain containing H3)
- PLSCR3 (phospholipid scramblase 3)
- PPP1R17 (protein phosphatase 1 regulatory subunit 17)
- PRKAR1A (protein kinase cAMP-dependent type I regulatory subunit alpha)
- PRY (PTPN13 like Y-linked)
- RBM6 (RNA binding motif protein 6)
- RHOV (ras homolog family member V)
- RITA1 (RBPJ interacting and tubulin associated 1)
- RXYLT1 (ribitol xylosyltransferase 1)
- SDHB (succinate dehydrogenase complex iron sulfur subunit B)
- SPEN (spen family transcriptional repressor)
- SPR (sepiapterin reductase)
- TNFRSF4 (TNF receptor superfamily member 4)
- UBR5 (ubiquitin protein ligase E3 component n-recognin 5)
